Gene list: CMAP-CRCGN-CB7992112
Species: Homo sapiens
Database: Harmonizome dataset LINCS L1000 CMAP Chemical Perturbation Consensus Signatures
Set type: small molecule perturbation
Association: gene-small molecule associations by differential expression of gene following small molecule perturbation
Measurement: gene expression by L1000 assay

Increased expression (34):
OR10J1, EPB41L5, STAB1, CHAT, MYOZ3, MTNR1A, TBP, CORO1A, GPC3, IL16, SASH3, SLC45A2, HSD17B14, CLCN6, DAZL, PRORP, ADAM30, CDIP1, PRPSAP1, ANK2, ACVR2B-AS1, CKMT2, SLC7A6, LGALS13, ZFHX4,
JAM2, ITPKB, NOD1, GIPR, ACAT1, KLHL11, MFNG, BMP3, FAM153A

Decreased expression (32):
- RAB3A (RAB3A, member RAS oncogene family)
- RNF167 (ring finger protein 167)
- IQSEC2 (IQ motif and Sec7 domain ArfGEF 2)
- STX1A (syntaxin 1A)
- R3HDM2 (R3H domain containing 2)
- LONRF3 (LON peptidase N-terminal domain and ring finger 3)
- SLC8A2 (solute carrier family 8 member A2)
- DFFB (DNA fragmentation factor subunit beta)
- RPL7A (ribosomal protein L7a)
- UNC13A (unc-13 homolog A)
- PPP1R11 (protein phosphatase 1 regulatory inhibitor subunit 11)
- MLF2 (myeloid leukemia factor 2)
- VIPR2 (vasoactive intestinal peptide receptor 2)
- PGAP4 (post-GPI attachment to proteins GalNAc transferase 4)
- RPL23A (ribosomal protein L23a)
- SPACA1 (sperm acrosome associated 1)
- WNT5A (Wnt family member 5A)
- NPTXR (neuronal pentraxin receptor)
- RPL36AL (ribosomal protein L36a like)
- SMIM2 (small integral membrane protein 2)
- APTX (aprataxin)
- IFNA8 (interferon alpha 8)
- ORM1 (orosomucoid 1)
- PTGER2 (prostaglandin E receptor 2)
- RPL41 (ribosomal protein L41)
- AQP9 (aquaporin 9)
- FOXJ2 (forkhead box J2)
- GABRG3 (gamma-aminobutyric acid type A receptor subunit gamma3)
- MOCOS (molybdenum cofactor sulfurase)
- MTAP (methylthioadenosine phosphorylase)
- TAF6 (TATA-box binding protein associated factor 6)
- HPCAL4 (hippocalcin like 4)
